Gene set: CPC001 HA1E 24H-genistin-10.0
Species: Homo sapiens
Database: Enrichr library LINCS L1000 Chem Pert
Set type: genes differentially expressed after treatment with a drug or compound
Resource: https://clue.io/

Up-regulated or higher (76):
- AHCYL2 (adenosylhomocysteinase like 2)
- AHR (aryl hydrocarbon receptor)
- ALDH3B1 (aldehyde dehydrogenase 3 family member B1)
- ALDH7A1 (aldehyde dehydrogenase 7 family member A1)
- AOX1 (aldehyde oxidase 1)
- AP2B1 (adaptor related protein complex 2 subunit beta 1)
- ARHGAP12 (Rho GTPase activating protein 12)
- ASPN (asporin)
- CA3 (carbonic anhydrase 3)
- CCND2 (cyclin D2)
- CD320 (CD320 molecule)
- CDC42 (cell division cycle 42)
- CDH3 (cadherin 3)
- CHAC1 (ChaC glutathione specific gamma-glutamylcyclotransferase 1)
- CTNNAL1 (catenin alpha like 1)
- CYP2E1 (cytochrome P450 family 2 subfamily E member 1)
- DTL (denticleless E3 ubiquitin protein ligase adapter)
- DYNLT3 (dynein light chain Tctex-type 3)
- ENDOU (endonuclease, poly(U) specific)
- FEN1 (flap structure-specific endonuclease 1)
- FRS2 (fibroblast growth factor receptor substrate 2)
- FSD1 (fibronectin type III and SPRY domain containing 1)
- FZR1 (fizzy and cell division cycle 20 related 1)
- GBE1 (1,4-alpha-glucan branching enzyme 1)
- GRWD1 (glutamate rich WD repeat containing 1)
- HUS1 (HUS1 checkpoint clamp component)
- IL5RA (interleukin 5 receptor subunit alpha)
- IL6ST (interleukin 6 cytokine family signal transducer)
- IMPG1 (interphotoreceptor matrix proteoglycan 1)
- INO80B (INO80 complex subunit B)
- IREB2 (iron responsive element binding protein 2)
- IRF1 (interferon regulatory factor 1)
- ITCH (itchy E3 ubiquitin protein ligase)
- ITGA2B (integrin subunit alpha 2b)
- ITGB1BP1 (integrin subunit beta 1 binding protein 1)
- KBTBD11 (kelch repeat and BTB domain containing 11)
- KCND3 (potassium voltage-gated channel subfamily D member 3)
- KCNK15 (potassium two pore domain channel subfamily K member 15)
- LHCGR (luteinizing hormone/choriogonadotropin receptor)
- LOC100508797
- MAU2 (MAU2 sister chromatid cohesion factor)
- MOG (myelin oligodendrocyte glycoprotein)
- MPZL1 (myelin protein zero like 1)
- NFIB (nuclear factor I B)
- NMT1 (N-myristoyltransferase 1)
- NPHS1 (NPHS1 adhesion molecule, nephrin)
- NPHS2 (NPHS2 stomatin family member, podocin)
- NR4A2 (nuclear receptor subfamily 4 group A member 2)
- NUP50 (nucleoporin 50)
- ODR4 (odr-4 GPCR localization factor homolog)
- OSBPL7 (oxysterol binding protein like 7)
- OTC (ornithine transcarbamylase)
- P2RY13 (purinergic receptor P2Y13)
- PCBD1 (pterin-4 alpha-carbinolamine dehydratase 1)
- PCLAF (PCNA clamp associated factor)
- PDS5A (PDS5 cohesin associated factor A)
- PGAM1 (phosphoglycerate mutase 1)
- POLR1C (RNA polymerase I and III subunit C)
- PRPF18 (pre-mRNA processing factor 18)
- PRPSAP2 (phosphoribosyl pyrophosphate synthetase associated protein 2)
- PRR16 (proline rich 16)
- PSG3 (pregnancy specific beta-1-glycoprotein 3)
- PTMA (prothymosin alpha)
- PTPN21 (protein tyrosine phosphatase non-receptor type 21)
- RASGRP2 (RAS guanyl releasing protein 2)
- RB1 (RB transcriptional corepressor 1)
- SEC61A2 (SEC61 translocon subunit alpha 2)
- SFN (stratifin)
- SIGLEC8 (sialic acid binding Ig like lectin 8)
- SNTB2 (syntrophin beta 2)
- SNX11 (sorting nexin 11)
- SPICE1 (spindle and centriole associated protein 1)
- TXNRD1 (thioredoxin reductase 1)
- WEE1 (WEE1 G2 checkpoint kinase)
- ZNF821 (zinc finger protein 821)
- ZNF83 (zinc finger protein 83)

Down-regulated or lower (98):
ABCG1 ACRV1 ACSBG1 ADCK2 ADRB3 ADSS2 AGXT AKAP1 AKR1C1 AKTIP AP1M2 AP1S1 AP1S2 APBA1 APC2 ARHGAP1 ARHGAP35 ARL2BP ARPP19 ATP2B1 ATP5MJ ATP6V1D ATXN7L1 B4GALT7 B9D2
BCLAF1 BEX4 BLK BRD7 BUB1 CACNG4 CACNG5 CASP1 CASS4 CD164 CD55 CD7 CDH10 CEACAM5 CELSR3 CEP135 CEP72 CHMP3 CLCA2 CLDN14 CLDN7 COLGALT2 COPS8 COPZ2 CRY2
CSNK2A1 CSPG4 CYLD CYSLTR2 DCAF11 DHDDS DHRS2 DIAPH2-AS1 DNAJC4 DNAL4 DOCK6 DPT DPYD DR1 DSCR4 EHD1 EPB41L1 EVA1B FMO2 GDI2 GLP2R GRM4 GUCY1A2 GULP1 HLF
HOXB8 HTRA1 IDH2 IGFBP1 IGFBP2 ITGB5 NALF2 NPFFR1 NTRK2 PDIA6 PRB1 PSMC6 PTGS1 PTPN21 PUM2 PVRIG PYCR1 REX1BD SGCB TCFL5 TCOF1 TMEM109 USP7
